GSE216538_7_v_6_mrs2_mouse
Mus musculus (genes given as human orthologs), Harmonizome dataset RummaGEO Gene Perturbation Signatures

wt wd f inguinal white adipose iwat (lymph nodes removed) western diet vs ko cd f inguinal white adipose iwat (lymph nodes removed) mrs2 chow diet (RummaGEO, )

Study: GSE216538
Link: https://rummageo.com/term-search?q=GSE216538
Set type: gene perturbation
Association: gene-gene perturbation associations by differential expression of genes across RNA-seq samples from NCBI GEO
Measurement: gene expression by RNA-seq

Increased expression (40):
- ACOX2 (acyl-CoA oxidase 2)
- TRIT1 (tRNA isopentenyltransferase 1)
- RORC (RAR related orphan receptor C)
- NABP1 (nucleic acid binding protein 1)
- MPC1 (mitochondrial pyruvate carrier 1)
- ELOVL6 (ELOVL fatty acid elongase 6)
- DNAJB9 (DnaJ heat shock protein family (Hsp40) member B9)
- KCNK2 (potassium two pore domain channel subfamily K member 2)
- LMAN1L (lectin, mannose binding 1 like)
- ZNF703 (zinc finger protein 703)
- GPD2 (glycerol-3-phosphate dehydrogenase 2)
- GLUL (glutamate-ammonia ligase)
- CLDN1 (claudin 1)
- SLC25A20 (solute carrier family 25 member 20)
- SNX10 (sorting nexin 10)
- PNPLA2 (patatin like domain 2, triacylglycerol lipase)
- ASPNAT (aspartate N-acetyltransferase)
- TSKU (tsukushi, small leucine rich proteoglycan)
- MPZL2 (myelin protein zero like 2)
- SLC1A3 (solute carrier family 1 member 3)
- GRIK1 (glutamate ionotropic receptor kainate type subunit 1)
- FDFT1 (farnesyl-diphosphate farnesyltransferase 1)
- RIOK2 (RIO kinase 2)
- VPS13A (vacuolar protein sorting 13 homolog A)
- ABHD6 (abhydrolase domain containing 6, acylglycerol lipase)
- PTH1R (parathyroid hormone 1 receptor)
- ACACA (acetyl-CoA carboxylase alpha)
- HEPHL1 (hephaestin like 1)
- PDK1 (pyruvate dehydrogenase kinase 1)
- PDHA1 (pyruvate dehydrogenase E1 subunit alpha 1)
- MGST2 (microsomal glutathione S-transferase 2)
- ABCD3 (ATP binding cassette subfamily D member 3)
- DNAJC15 (DnaJ heat shock protein family (Hsp40) member C15)
- BKGD (beta-keto-L-gulonate decarboxylase)
- DGAT1 (diacylglycerol O-acyltransferase 1)
- RASSF6 (Ras association domain family member 6)
- LRRC34 (leucine rich repeat containing 34)
- BPIFB2 (BPI fold containing family B member 2)
- DLAT (dihydrolipoamide S-acetyltransferase)
- ACACB (acetyl-CoA carboxylase beta)

Decreased expression (37):
AGGF1, AMHR2, ARHGEF10, ARVCF, BICDL1, CELSR3, CPA5, CPNE2, CPNE9, CRISP2, ELMO2, FHIP1A, FYRD1, GAREM2, GLIS1, GOLT1B, IMPDH1, KEL, KIF3B, MAP7, MKRN1, MORC4, MYCBP2, NCK2, OSMR,
PBXIP1, PLPP5, RAP1GAP2, SACK1D, SEL1L3, SLC2A10, SLC34A2, SLC39A7, SLC8A1, SPATA31G1, TULP3, UBD
